Experiment: PCGF6 KD MOUSE GSE56126 CREEDSID GENE 1340 UP
Species: Mus musculus (genes given as human orthologs)
Database: ChEA3 benchmark signatures
Content: genes that go up after a single transcription factor is knocked out, knocked down or overexpressed (GEO study)

Genes (299):
HTR5BP, OBI1, GPX2, TNFRSF12A, KRT18, TACSTD2, MLF1, BOLL, TEX12, ANTXR2, ZBTB32, BMP8B, HTR2A, TRPA1, CATSPERZ, TMED3, CPN1, SEL1L, NRK, IFIH1, LDOC1, PEX2, MORC4, ACAT1, CLU,
CPM, POGK, SEMA3C, NETO2, FAM221A, GLRB, STK31, KLHL22, ZFYVE16, UBASH3B, TMEM18, CDC50B, DOK5, SGMS2, TSPAN6, PRXL2A, SGPP1, LCP1, ZDHHC23, SERPINB5, LIPH, PCDH7, PLS1, SYCP3, GDPD1,
SLCO2A1, MAP3K8, NUCB2, TKTL1, HORMAD2, TANC2, GABRE, PSD4, EGFL6, NXF2, DDIT3, SNX29, RAB11FIP5, RASEF, LACC1, MEI1, TMEM108, SLC25A24, CD34, MED12L, LIPA, SP110, ADAD2, SERPINH1, TBX3,
SUSD1, RGS2, POFUT3, CPE, NIPAL2, PLET1, TEX101, NUDT10, KRT19, CASP7, ADAMTS1, KIRREL1, TRIM68, KRT8, TNFAIP2, CALB2, DSC2, PCSK1, DDX25, GOLIM4, RARRES1, MOV10L1, MOGAT2, LETMD1, KRTDAP,
TENT5D, NRP1, TACR2, MMP3, ADGRG1, VGLL1, MMP13, HSPA1B, GPAT2, HMGN3, MRAS, CNPPD1, SYCP1, RNF148, ARFGEF1, MFSD1, PRAMEF12, SAA3P, EID1, POPDC3, SCNN1A, TGM1, ETS2, XAF1, SLC7A11,
DMGDH, TMEM129, PDK4, STING1, KRCC1, SLC30A2, AHNAK2, DNAJC3, UBE2QL1, RNF17, IL13RA1, SLC18A1, ARHGAP20, TAF7L, CPNE5, AOC1, IGF2R, MAB21L1, CADPS2, DDX60, SCGN, SCML2, GSTZ1, PVR, IL24,
ICA1, FLNC, ST8SIA6, DMRT1, SNCA, CRYL1, IL33R, FKBP6, CD38, PLAGL1, CAV2, GPRC5A, RBBP6, GSTM5, PARP12, ARSB, LCE1C, ZC3HAV1, GBP2, CCDC122, IRGM, GBP7, CRCT1, BIN2, ANXA3,
GMNC, VSNL1, RASD2, PCDH9, ADGRG2, DGAT2, CASP8, GSTM3, DDX43, ELF1, DDAH1, RNF213, NIBAN1, CCL3, CYP2R1, USP26, SDR39U1, ACCSL, BBOF1, HEY2, USP40, DDX4, HAL, CTSC, VEGFC,
TCL1A, TCAM1P, OGN, TEX15, SYCE1, GBP4, ITPRIPL2, AP3B2, CPEB1, PRKG1, TAF9B, SMARCA2, NPNT, PIWIL2, SLC4A5, GCA, GPX6, REC114, RNF157, PGLYRP1, SLC16A7, LY75, GPNMB, PLIN2, HTR1B,
USP11, TEX11, LAMC2, TTC28, IL5, TDRKH, DAZL, CNGA4, TMEM92, RNF217, P4HA2, ELOVL4, KIT, GLRX, EREG, RBM44, MASP1, CPSF4L, MNS1, PLAUR, MFSD2A, AFAP1, IHO1, NXT2, FAM111A,
HSPA4L, STXBP5, ADAD1, SNX7, RASSF5, GATM, PRG4, TDRD1, SERPINB8, CCL8, M1AP, TBXT, PUS7L, KLK10, GPA33, GBP3, GAL, PCDH11X, DUSP9, IGFBP4, SYCP2, HPSE2, SLC25A31, POU2F3, TMEM144,
FAM120C, ALPK3, HSF5, FRY, SOHLH2, MAGEB4, SLIT2, STAMBPL1, NXF3, GABRA4, PLA2G4A, TSPAN12, CD109, CNKSR2, FAM174B, GLIS3, MAEL, PLBD1, IGSF21, CLCA1, ARHGDIB, RIPK3, HMGA2, RMDN1
